diclofenamide-3027
Homo sapiens, Harmonizome dataset CMAP Signatures of Differentially Expressed Genes for Small Molecules

Set type: small molecule perturbation
Association: gene-small molecule associations by differential expression of gene following small molecule perturbation
Measurement: gene expression by microarray

Increased expression (98):
- AP4E1 (adaptor related protein complex 4 subunit epsilon 1)
- SORBS2 (sorbin and SH3 domain containing 2)
- ARHGEF10 (Rho guanine nucleotide exchange factor 10)
- GNRH2 (gonadotropin releasing hormone 2)
- AASS (aminoadipate-semialdehyde synthase)
- CPT1A (carnitine palmitoyltransferase 1A)
- GRPR (gastrin releasing peptide receptor)
- MAF (MAF bZIP transcription factor)
- PLN (phospholamban)
- CPA4 (carboxypeptidase A4)
- BFSP1 (beaded filament structural protein 1)
- HR (HR lysine demethylase and nuclear receptor corepressor)
- PCDHB17P (protocadherin beta 17 pseudogene)
- PAPOLB (poly(A) polymerase beta)
- TESPA1 (thymocyte expressed, positive selection associated 1)
- MRPL41 (mitochondrial ribosomal protein L41)
- PIGR (polymeric immunoglobulin receptor)
- FXYD3 (FXYD domain containing ion transport regulator 3)
- PHF20 (PHD finger protein 20)
- HLA-DOA (major histocompatibility complex, class II, DO alpha)
- TRIM3 (tripartite motif containing 3)
- COL10A1 (collagen type X alpha 1 chain)
- CAMP (cathelicidin antimicrobial peptide)
- ARAP1 (ArfGAP with RhoGAP domain, ankyrin repeat and PH domain 1)
- CD68 (CD68 molecule)
- MED25 (mediator complex subunit 25)
- BMPR2 (bone morphogenetic protein receptor type 2)
- PPP1R2C (PPP1R2 family member C)
- RBBP4 (RB binding protein 4, chromatin remodeling factor)
- CD22 (CD22 molecule)
- TIAM1 (TIAM Rac1 associated GEF 1)
- HCRTR2 (hypocretin receptor 2)
- WNT3 (Wnt family member 3)
- PNOC (prepronociceptin)
- TMSB4Y (thymosin beta 4 Y-linked)
- ITPR2 (inositol 1,4,5-trisphosphate receptor type 2)
- DPEP2 (dipeptidase 2)
- OAS1 (2'-5'-oligoadenylate synthetase 1)
- ENPEP (glutamyl aminopeptidase)
- L3MBTL1 (L3MBTL histone methyl-lysine binding protein 1)
- SERHL2 (serine hydrolase like 2)
- PRSS22 (serine protease 22)
- MAB21L1 (mab-21 like 1)
- MET (MET proto-oncogene, receptor tyrosine kinase)
- OSMR (oncostatin M receptor)
- ANK2 (ankyrin 2)
- EPHA3 (EPH receptor A3)
- HTR1D (5-hydroxytryptamine receptor 1D)
- WTAP (WT1 associated protein)
- NTRK3 (neurotrophic receptor tyrosine kinase 3)
- MYT1 (myelin transcription factor 1)
- KLF5 (KLF transcription factor 5)
- DICER1 (dicer 1, ribonuclease III)
- C10orf95 (chromosome 10 open reading frame 95)
- SNCG (synuclein gamma)
- NMUR1 (neuromedin U receptor 1)
- PEG3 (paternally expressed 3)
- CYP2E1 (cytochrome P450 family 2 subfamily E member 1)
- PKP3 (plakophilin 3)
- CDHR5 (cadherin related family member 5)
- SIM2 (SIM bHLH transcription factor 2)
- CCDC40 (coiled-coil domain 40 molecular ruler complex subunit)
- SPPL2B (signal peptide peptidase like 2B)
- SIGLEC8 (sialic acid binding Ig like lectin 8)
- CORO2B (coronin 2B)
- FGFR2 (fibroblast growth factor receptor 2)
- PRELP (proline and arginine rich end leucine rich repeat protein)
- TRBC1 (T cell receptor beta constant 1)
- KIT (KIT proto-oncogene, receptor tyrosine kinase)
- GALNT3 (polypeptide N-acetylgalactosaminyltransferase 3)
- RAD51B (RAD51 paralog B)
- BRF1 (BRF1 general transcription factor IIIB subunit)
- NPR3 (natriuretic peptide receptor 3)
- GNAS (GNAS complex locus)
- PLEK2 (pleckstrin 2)
- PEG10 (paternally expressed 10)
- OBSCN (obscurin, cytoskeletal calmodulin and titin-interacting RhoGEF)
- LLGL1 (LLGL scribble cell polarity complex component 1)
- HPSE2 (heparanase 2 (inactive))
- PIGO (phosphatidylinositol glycan anchor biosynthesis class O)
- ERBB3 (erb-b2 receptor tyrosine kinase 3)
- RNF39 (ring finger protein 39)
- PLCE1 (phospholipase C epsilon 1)
- PSG11 (pregnancy specific beta-1-glycoprotein 11)
- GRM1 (glutamate metabotropic receptor 1)
- EN1 (engrailed homeobox 1)
- H2BC17 (H2B clustered histone 17)
- IMPG1 (interphotoreceptor matrix proteoglycan 1)
- TMCC2 (transmembrane and coiled-coil domain family 2)
- HEG1 (heart development protein with EGF like domains 1)
- CHRNE (cholinergic receptor nicotinic epsilon subunit)
- PBOV1 (prostate and breast cancer overexpressed 1)
- CLCA1 (chloride channel accessory 1)
- CA6 (carbonic anhydrase 6)
- FUT6 (fucosyltransferase 6)
- GRIA3 (glutamate ionotropic receptor AMPA type subunit 3)
- TCAF1 (TRPM8 channel associated factor 1)
- IL1R1 (interleukin 1 receptor type 1)

Decreased expression (97):
ABCC6, ACTR8, ALDOAP2, ANKRD13C-DT, APOBEC2, AXIN1, B4GALT2, BANK1, BTBD18, C4BPA, C5, C8A, CAPN5, CAPRIN2, CD3D, CD79B, CENPO, CFP, CNR2, CWF19L1, DHRS9, DNAH17, DNAL4, DOLK, DTX2,
EEIG1, ELK4, EMILIN2, FAAP100, FAM131A, FER, FOXO4, GABRA2, GARRE1, GNRH1, H1-5, H2AC14, HNRNPA3P1, HOXB9, HROB, IBA57, IBSP, IFIT1, IGFBP2, INPP5E, KIAA0319L, KIAA0753, LIG4, LIMD2, LOC100286895,
LY6G6C, LY96, LZTR1, METRN, MKS1, MRNIP, MYBPH, NCKAP1L, NOL10, OR7E47P, PHACTR4, PHC1, PIGQ, PLCB3, POM121L2, PPM1H, PRB3, PROCR, PRR4, REC8, RHOB, RPS6KA4, SGCE, SHPK, SLC17A2,
SLC25A23, SLC9A8, SPATA20, SPATA2L, ST8SIA4, STAB2, TEDC2, TFAP4, TFDP3, TMEM242, TONSL, TRIM25, TRMT61A, TRPV2, UAP1L1, UNC13B, USP27X, USP32, ZNF155, ZNF219, ZNF747, ZNF76
